# LIMK1

Organism: Homo sapiens
Source: CM4AI KOLF21J CRISPRi Gene Perturbation Atlas, Harmonizome

Up-regulated genes (209):
LAMP3, DIO3, FZD1, SERPINB7, PLCH2, CRMP1, SP7, OR52E4, GATC, CIBAR2, DCLK2, FMR1NB, SYT15B, KCNV1, LCT, ANKRD62, LDLRAD2, ORAI1, H2BW1, ROPN1L, INSL3, POU4F2, TXNDC2, NWD1, OR9Q1,
NKX2-6, TGM4, TOX3, CAMK2A, FGF9, ZNF705D, C22orf31, NREP, ADAMTS7, HEG1, SCG2, MNT, SH2D1A, IL5, ASCL1, FGF7, LY6H, ARMCX5-GPRASP2, FAM163A, PRKACA, EDNRA, DKK4, MMRN1, DIRAS2, HLF,
CTRC, HEATR3, SI, WAS, BCAP31, CCDC154, RNF39, F8A2, TGM7, PRODH2, LIX1, PRR29, SLC30A4, CLSPN, RIMBP3C, CPVL, ABCC12, GHRH, GARIN5B, ACVRL1, RTL9, CCT8, UBXN11, HNF1A, KRT86,
SORT1, PFKP, CHI3L2, DOK2, CIB4, OR56B1, NECTIN4, TLR8, NANOS3, CSAG3, FEZF2, SFTA2, FIGN, CCDC9B, CNN1, MPST, GOLGA6L4, C9orf43, APOA5, TMCO5A, SPDYE8, CEACAM21, OIT3, DUSP13B, GDF9,
LARP1, C17orf78, FAM135B, NOTCH2NLB, CNTNAP3B, SLC4A3, NLRP6, C4orf17, SRL, CDHR4, DNAJC5G, MMP10, TAL1, DERA, LSS, ESPN, CYP2C19, DNASE1L2, PBLD, EDRF1, TPH1, GPR26, TUBA4B, NUGGC, NDST4,
IRX4, SLC4A1, GSC2, H2BW2, FMOD, EME1, MEPE, PPP1R14A, WNK2, ACSL4, NPIPB8, MUC22, MIA2, GPR52, AGR2, ENTHD1, GALNT5, LONRF3, HERC4, STMND1, LHFPL7, GLRX2, RALGDS, APOH, RSPH10B2,
LRTM3, NIPAL4, PIEZO1, INSYN2A, RNASE6, NPY2R, FAM180B, ADGB, FNDC9, AGPAT3, B4GALNT1, NGB, GRAP, CFAP97D1, DUOXA1, GABRD, PTPN20, TH, SLC17A3, ZEB2, VSX1, PDC, MBLAC1, CYP3A4, PGF,
STK35, ITGB7, PDZD4, SELL, SMIM35, LCN12, MT1A, FAM174A, MAGEB4, MRC1, SERPINB8, FAM186A, SLX1A, NLRP14, GOLGA8M, METTL23, BTC, HDAC4, PHTF1, HYAL3, VAT1L, PRF1, CLEC3A, PMCH, PHACTR3,
ACSM5, ZNF577, MRLN, TSGA13, YTHDC1, SRGN, VCAM1, PRKAA1, ANKRD33
